BRD-A60245366_-666_A375_6.0_h_10.0_um
Homo sapiens, Harmonizome dataset LINCS L1000 CMAP Signatures of Differentially Expressed Genes for Small Molecules

Set type: small molecule perturbation
Association: gene-small molecule associations by differential expression of gene following small molecule perturbation
Measurement: gene expression by L1000 assay

Increased expression (84):
ACTG2, SERPINA1, ID4, ADIRF, PLAAT4, COL6A1, COL3A1, COL11A1, SELENOP, ADH1B, CD24, CD47, EFEMP1, LGALS3, ANXA4, OLFM4, FGG, YWHAZ, CHI3L1, PCP4, CFI, CD52, H1-2, AREG, C3,
PTGER3, HOXB2, CRIP2, CSF2RB, TNS1, KRT19, MDFIC, NR2F1, CXCL13, COL1A2, IGFBP2, SOX17, CD36, EPAS1, ZBED2, RGS1, PRKAR2B, MAOA, FOS, LRRC17, HLA-DQB1, CD3D, MMP9, ATF3, CLU,
ADAM9, 1060P11.3, NQO1, COL10A1, BTG2, GJA1, CTSS, CLEC10A, CFB, MYLK, CLIC5, VWF, CCL20, TNFSF10, LMO3, ABAT, ID1, CLIP3, EGR1, MME, SULF1, IER3, TRBC1, RARRES2, EREG,
CD9, FGB, ORM1, MEIS1, HSPG2, LAPTM4B, FILIP1L, CTSB, AQP1

Decreased expression (73):
- KRT6B (keratin 6B)
- SLC25A46 (solute carrier family 25 member 46)
- DNAJB1 (DnaJ heat shock protein family (Hsp40) member B1)
- MCL1 (MCL1 apoptosis regulator, BCL2 family member)
- FABP7 (fatty acid binding protein 7)
- FOSL1 (FOS like 1, AP-1 transcription factor subunit)
- LONP2 (lon peptidase 2, peroxisomal)
- RPL36AL (ribosomal protein L36a like)
- MTF2 (metal response element binding transcription factor 2)
- NOP16 (NOP16 nucleolar protein)
- TEX10 (testis expressed 10)
- MAP7 (microtubule associated protein 7)
- TGFBR3 (transforming growth factor beta receptor 3)
- TFAP2C (transcription factor AP-2 gamma)
- KHDC4 (KH domain containing 4, pre-mRNA splicing factor)
- MAP3K4 (mitogen-activated protein kinase kinase kinase 4)
- RPP25 (ribonuclease P/MRP subunit p25)
- CHERP (calcium homeostasis endoplasmic reticulum protein)
- IMP3 (IMP U3 small nucleolar ribonucleoprotein 3)
- TIPARP (TCDD inducible poly(ADP-ribose) polymerase)
- TIMM9 (translocase of inner mitochondrial membrane 9)
- ACBD3 (acyl-CoA binding domain containing 3)
- RPL27A (ribosomal protein L27a)
- HMGCS1 (3-hydroxy-3-methylglutaryl-CoA synthase 1)
- UGCG (UDP-glucose ceramide glucosyltransferase)
- MARCKS (myristoylated alanine rich protein kinase C substrate)
- RUNX3 (RUNX family transcription factor 3)
- EIF4B (eukaryotic translation initiation factor 4B)
- RGS2 (regulator of G protein signaling 2)
- PTGES (prostaglandin E synthase)
- EXOSC4 (exosome component 4)
- AURKA (aurora kinase A)
- KYNU (kynureninase)
- CEBPZ (CCAAT enhancer binding protein zeta)
- DUSP4 (dual specificity phosphatase 4)
- HSPA2 (heat shock protein family A (Hsp70) member 2)
- KBTBD11 (kelch repeat and BTB domain containing 11)
- CRK (CRK proto-oncogene, adaptor protein)
- TENT5A (terminal nucleotidyltransferase 5A)
- BAG3 (BAG cochaperone 3)
- TCN1 (transcobalamin 1)
- FA2H (fatty acid 2-hydroxylase)
- SUV39H1 (SUV39H1 histone lysine methyltransferase)
- NKX3-1 (NK3 homeobox 1)
- TSKU (tsukushi, small leucine rich proteoglycan)
- PPP2R3C (protein phosphatase 2 regulatory subunit B''gamma)
- GATM (glycine amidinotransferase)
- ARHGEF2 (Rho/Rac guanine nucleotide exchange factor 2)
- SNRPE (small nuclear ribonucleoprotein polypeptide E)
- KEAP1 (kelch like ECH associated protein 1)
- SERPINB5 (serpin family B member 5)
- HSPH1 (heat shock protein family H (Hsp110) member 1)
- NOSIP (nitric oxide synthase interacting protein)
- COPS7A (COP9 signalosome subunit 7A)
- IRS2 (insulin receptor substrate 2)
- ADO (2-aminoethanethiol dioxygenase)
- RPS11 (ribosomal protein S11)
- CCNF (cyclin F)
- NOP2 (NOP2 nucleolar protein)
- RPL38 (ribosomal protein L38)
- JMJD6 (jumonji domain containing 6, arginine demethylase and lysine hydroxylase)
- TXN (thioredoxin)
- CD55 (CD55 molecule (Cromer blood group))
- NRN1 (neuritin 1)
- NRIP1 (nuclear receptor interacting protein 1)
- DKK1 (dickkopf Wnt signaling pathway inhibitor 1)
- LDLR (low density lipoprotein receptor)
- PTGS2 (prostaglandin-endoperoxide synthase 2)
- ISG20L2 (interferon stimulated exonuclease gene 20 like 2)
- NUP62 (nucleoporin 62)
- RRP12 (ribosomal RNA processing 12 homolog)
- HSPA1A (heat shock protein family A (Hsp70) member 1A)
- RCHY1 (ring finger and CHY zinc finger domain containing 1)
